Organism: Homo sapiens
Source: Enrichr library Sciplex Drug Perturbation Signatures 2025
Set type: genes differentially expressed after treatment with a drug or compound
Resource: https://jaspar.elixir.no/

Up-regulated or higher (500):
ABCC2, ABHD12, ABHD3, ABTB3, ACOX1, ACSL3, ACTN4, ADAR, ADD3, ADGRG6, AFG2A, AGPAT3, AHI1, AKR1B10, AKR1C2, AKR1C3, ALDH1A1, ALDH3A1, ANAPC16, ANKMY1, ANXA1, ANXA11, ANXA2, ANXA7, APLP2,
APMAP, ARHGAP11B, ARHGAP32, ARMCX5-GPRASP2, ASB13, ATAD2B, ATP2B4, BBS4, BBS9, BBX, BCLAF1, BCOR, BMPR2, BRCA2, BRD4, BRI3BP, BUB1, CACUL1, CALR, CANX, CAPNS1, CASK, CAVIN1, CBX5, CCDC57,
CCDC6, CCDC88A, CCM2, CCNI, CCNYL1, CCT3, CCT7, CD109, CD151, CD81, CD99L2, CDC25B, CDC42BPB, CDC42EP4, CDCA5, CDIN1, CDKAL1, CDKL5, CELF1, CEMIP, CEMIP2, CENPB, CENPF, CENPP, CEP128,
CERS6, CFDP1, CHD4, CHD6, CHD8, CHML, CHORDC1, CLDN2, CLINT1, CLTA, CLTC, CMIP, CMTM6, CNTN1, COX6A1, CPSF7, CSDE1, CSNK2A2, CSRNP1, CTSB, CUL3, CUTA, CXXC1, CYP4F3, DCAF1,
DCBLD2, DCLRE1C, DDX56, DENND11, DENND4C, DENND5B, DGKD, DHDDS, DHX8, DIAPH1, DLG5, DNAJC2, DNM1L, DOCK3, DPAGT1, DSCAM, DSPP, DST, ECT2, EEF2, EIF2AK3, EIF3B, EIF3H, ELOVL6, ELOVL7,
ELP4, ENO1, ENOX2, ERCC1, ERCC6, ERH, EXOSC2, FAM114A1, FAM13B, FBL, FBXL17, FBXL5, FBXO17, FLNA, FLNB, FRMD5, FTH1, FTL, GALNT1, GAPDH, GATD1, GFOD2, GLG1, GM2A, GNA11,
GOLGA4, GOLGB1, GOLIM4, GPAT3, GPATCH2, GPC1, GPR137, GPRIN3, GPS2, GRB2, GRIN2B, GSPT1, HADHA, HDLBP, HEATR1, HECTD4, HMGA1, HMMR, HNF1A, HNRNPA1, HNRNPA2B1, HNRNPU, HP1BP3, HSP90AA1, HSP90AB1,
HSPA5, IARS1, ICE2, IFT88, IGSF1, IMMT, ITCH, ITGB5, ITM2B, KCNH8, KCNK6, KCTD1, KDELR1, KIAA0319L, KIAA0586, KIAA1549, KIAA1671, KIF21A, KIF3B, KMT2A, KPNA3, KPNA6, KRT18, KRT8, KRT81,
LBR, LDLRAD3, LEMD3, LIN54, LITAF, LMAN2, LMNA, LMNB1, LOC112694756, LPIN1, LRIF1, LRP11, LSM14A, LTBP1, MAGT1, MAML2, MAP2K5, MAP3K20, MAP4, MARCKS, MAVS, MBD4, MBD5, MBNL1, MCM10,
MCM4, MED12, MED14, MEGF9, MEIS2, MFSD12, MGLL, MGST1, MGST3, MPG, MROH1, MRPL20, MRPL24, MRPL30, MSANTD3, MSN, MTCL1, MTCL2, MTOR, MTPN, MTR, MTX2, MUSK, MYG1, MYO1E,
NARS2, NASP, NAT8, NBAS, NCAPD2, NECTIN3, NFIA, NFIB, NIPSNAP2, NME4, NOP2, NOP53, NR6A1, NRP1, NUCKS1, NUMB, NUP210, NVL, OAZ1, OST4, OTUD7B, PACSIN2, PANK3, PAPPA, PAPSS1,
PBRM1, PBX1, PCBD2, PCDH9, PCM1, PCNP, PCSK5, PCYT1A, PDE4B, PDGFD, PDZD8, PEX14, PFKFB3, PFN1, PGK1, PHF12, PHF14, PHTF2, PIK3C2A, PITRM1, PLCE1, PLCXD3, PLEC, PLIN3, PLP2,
PNPLA6, POLR2I, POTEF, PPFIBP1, PPP3CB, PRELID1, PRIM2, PRKAR2A, PRKDC, PRMT7, PRP4K, PRPF38B, PRRC2C, PSMD11, PSMD7, PTBP1, PTGS2, PTK2, PTMA, PTMS, PTPRA, PTPRD, RAB10, RAB11A, RAB27A,
RAB4A, RAD51B, RASEF, RBL1, RBMS1, RBPMS, RFWD3, RFX7, RIPK2, RNASE3, RNF115, RNF43, RNGTT, ROCK1, RPL10A, RPL13A, RPL15, RPL28, RPL35A, RPL37A, RPL6, RPL8, RPLP1, RPN2, RPRD1A,
RPS12, RPS14, RPS15, RPS16, RPS17, RPS18, RPS19, RPS2, RPS23, RPS29, RPS3, RPS4X, RPS5, RPS6, RPS7, RPSA, RPTOR, RRM1, RTN4, RTN4RL2, RTTN, S100A11, S100A6, SACK1D, SAMD12,
SANBR, SBNO1, SCD, SCLT1, SCMH1, SCYL2, SDC1, SDHA, SEC24C, SENP6, SERBP1, SERINC1, SETD5, SF1, SFMBT2, SFSWAP, SFT2D2, SFTPA2, SKAP2, SKP1, SLC11A2, SLC16A1, SLC35B1, SLC35F3, SLC38A1,
SLC38A9, SLC3A2, SLC6A6, SLC7A5, SMG1, SMIM44, SMNDC1, SMURF1, SNRNP200, SNRPA, SNX24, SNX27, SNX5, SNX6, SOS1, SOS2, SPAST, SPATS2L, SPG7, SPTBN1, SRFBP1, SRGAP2, SRP72, SRPK2, STAT1,
STIL, STRN3, STX8, SUCLG2, TACC1, TACC3, TAF15, TAF2, TBC1D5, TCEA1, TCP11L1, TENM3, TERF2, TFDP2, TFRC, TGFBI, TGFBR2, TIMD4, TJP1, TK1, TKT, TLN1, TM4SF20, TM9SF2, TMBIM6,
TMED10, TMEM120B, TMEM209, TMTC3, TNFAIP8, TNPO3, TNRC6A, TOB1, TOP6BL, TPI1, TPR, TRAM1, TRAPPC1, TRIP12, TSC1, TSKU, TTC17, TTC7B, TUBA1B, TUFM, TXLNG, UBR4, UCK2, UPF2, URB1,
UROS, USP21, USP33, VIM, VPS13B, VPS13C, WDFY3, WDR17, WDR59, WDR82, WNK1, WNT7B, WWOX, WWP1, XRCC5, YBX3, YME1L1, ZBTB11, ZDHHC17, ZEB1, ZMYND11, ZNF124, ZNF566, ZRANB3, ZZEF1

Down-regulated or lower (499):
AACS, AAK1, AARS1, ABCC1, ABCC3, ABCC4, ABHD2, ABLIM1, ACACA, ACADVL, AFG3L2, AGAP1, AGFG1, AGO2, AGR2, AKAP13, AKAP9, AKT3, ALCAM, ALMS1, ALS2, ANKAR, ANKIB1, ANKRD13C, ANKRD27,
ANKRD30A, ANO6, ANXA4, AOPEP, AP2B1, APP, APPBP2, ARFGEF2, ARHGAP17, ARHGAP26, ARHGAP35, ARHGEF11, ARHGEF28, ARID1B, ARID4B, ARIH1, ARL15, ARSL, ASH1L, ATG10, ATG4B, ATG5, ATG7, ATOSA, ATP13A3,
ATP8B1, ATP9B, ATXN1, AUTS2, AZIN1, B4GALT1, B4GALT5, BABAM2, BAG6, BAIAP2L1, BIRC6, BMPR1B, BNIP2, BPTF, BRAF, BRD10, BSG, BTBD1, BTBD7, CACNA1D, CACNA2D1, CADM2, CAMKMT, CAPN2, CATSPERB,
CCAR1, CCSER2, CD44, CDC25C, CDC50A, CDR2, CEP112, CEP20, CHST11, CLIP1, CLIP2, CLIP4, CLMN, CMSS1, CNTNAP3B, COL4A5, COMMD10, CSGALNACT1, CST3, CTBP2, CTDSPL, CTTN, CUX1, CYB5B, CYRIB,
DCAF5, DCP1A, DDX42, DENND4A, DERL1, DHRS3, DMWD, DNAAF9, DNAJC10, DNAJC11, DOCK5, DSN1, EEA1, EEF1D, EEIG1, EFNA5, EIF4G2, EIF4G3, ELMO1, EMC7, EML2, ENSA, EPAS1, EPB41L5, EPC1,
EPHX1, EPS8, ERBIN, ERC1, ERRFI1, ETFA, ETNK1, EVA1C, EXO1, EXOC6, EZR, FAM107B, FAM168A, FAM168B, FAM177A1, FARP2, FBXL2, FBXO11, FBXO28, FBXO34, FBXO42, FCGBP, FGA, FGB, FGFR1,
FILIP1, FMN1, FMNL2, FNBP1, FNDC3B, FOXA2, FOXN2, FRYL, G3BP2, GALNT15, GARRE1, GATAD2B, GCC2, GCLC, GCLM, GIT2, GLIS3, GLRX3, GNAQ, GNB1, GNE, GNG12, GPBP1, GPCPD1, GPRC5A,
GRAMD1A, GTF2IRD2B, GTF3C2, HAT1, HDAC8, HECTD1, HGD, HIP1, HKDC1, HNRNPC, HOMER1, HSP90B1, IDH1, IGF2BP2, IGFBP4, IGSF11, IL13RA1, IMMP2L, INO80D, IREB2, IRS2, ITFG1, ITFG2, ITGA3, ITGAV,
ITSN1, ITSN2, JPT1, KANSL1, KAT6B, KCMF1, KDM5B, KIAA0232, KIF13B, KIFC3, KLF6, KLHDC10, KMT5B, KRT7, KYNU, LAMC1, LARP1, LDLRAD4, LGALS12, LGALS8, LGR4, LIMCH1, LLGL2, LPGAT1, LPIN2,
LPP, LRMDA, LRP6, LRRFIP1, LUC7L, LYPLA1, MACROD2, MAGI3, MAML3, MANBA, MAP1B, MAP3K14, MAPKAP1, MBTPS2, MCPH1, MCU, MEIS3, MFHAS1, MFSD11, MIA2, MKLN1, MLLT10, MMS19, MORF4L1, MPHOSPH9,
MRPL33, MTHFD1L, MTUS1, MUC5AC, MUC5B, MYADM, MYO18A, MYO1D, MYO9A, NACC1, NBEA, NCEH1, NCOA1, NCOR2, NECTIN2, NFAT5, NFATC2IP, NFE2L2, NINL, NIPA1, NLK, NNMT, NPAS2, NQO1, NR3C1,
NRAS, NRG1, NRIP1, NSMCE2, NT5C2, NUDCD3, NUFIP2, NUP98, OGA, OGFOD1, ORAI2, OSBPL10, P3H4, P4HB, PABPC1, PACS1, PAFAH1B1, PAQR5, PARD3, PARD3B, PATJ, PBX3, PCNX1, PCNX2, PDE10A,
PDE3A, PDE7A, PDE8A, PDIA6, PDLIM1, PDLIM5, PDS5A, PEAK1, PHF21A, PHF3, PHKA1, PHLPP2, PI4KA, PITPNA, PKD1, PKM, PLAUR, PLCB4, PLD3, PLEKHH2, POC1B, POM121C, PON2, PPARG, PPFIA1,
PPP1R13B, PPP1R9A, PPP3CA, PPP4R3B, PRAG1, PRKAG2, PRKCA, PRKCSH, PRKD1, PSME4, PTBP3, PTDSS1, PTEN, PTPN12, PTPN3, PTPRJ, PTPRM, PTPRS, PUM1, PUS7, QKI, RAB11FIP3, RAB6A, RALGAPA2, RANBP17,
RAP1B, RAP1GAP2, RAPGEF1, RAPGEF2, RARRES1, RASA2, RASAL2, RBFOX3, RBM47, RBM6, RECQL, RHOBTB1, RHPN2, RIC1, RICTOR, RILPL1, RIN2, RMND5B, RNASE12, RNF145, RNF19A, RNF213, RNF217, RNF38, ROCK2,
RORA, RPAP2, RPL11, RPL18, RPL37, RPS25, RUSC2, SCAF11, SCN9A, SERINC5, SERPINE1, SFXN5, SH3PXD2A, SHANK2, SHROOM3, SHTN1, SIMC1, SINHCAF, SIPA1L3, SKIL, SLA2, SLC22A3, SLC25A2, SLC25A21, SLC25A37,
SLC35B4, SLC38A2, SLC39A11, SLC7A6, SLC9A8, SMAD2, SMARCA1, SMG6, SMURF2, SMYD4, SND1, SNX14, SOX4, SP3, SPAG9, SPIDR, SPIRE1, SQSTM1, SRGAP1, SRPK1, ST6GAL2, STK24, STK39, STYXL1, SUCO,
SUSD1, SUZ12, SYNRG, TBC1D4, TBC1D8, TBK1, TBL1XR1, TBX18, TCF12, TENT4B, TFAP2A, THRB, THSD4, THSD7A, TMC5, TMEM230, TMEM248, TNFAIP1, TNFRSF10B, TNFSF15, TNPO1, TNRC6B, TOP1, TP53BP1, TPT1,
TRA2A, TRAF3, TRAP1, TRIO, TRIP11, TSEN2, TSLIG1, TTC7A, UBE2B, UBE2O, UBE2R2, UBE3C, UBE4B, UBR3, UBTD2, UGDH, UNC13A, UNC13B, UNC5D, UNK, URI1, USP36, USP53, VASP, VCL,
VGLL4, VPS41, VSIG10, WASHC4, WDPCP, WDR26, WDR41, WIPF1, XIAP, XPO1, XPOT, YWHAZ, ZBTB20, ZC3HAV1, ZCCHC7, ZCCHC8, ZFAND3, ZFAND6, ZFHX3, ZFP90, ZFR, ZMYM2, ZNF609, ZNF638

Gene list: A549 ZILEUTON 100NM 24H
